CRCGN015_HEPG2_48H:N23
Homo sapiens, Harmonizome dataset Carcinogenome Chemical Perturbation Carcinogenicity Signatures

phenylephrine 33.93 um perturbation at 48 h in HEPG2 (Carcinogenome)

Set type: small molecule perturbation
Association: gene-small molecule perturbation associations by differential expression of gene following small molecule perturbation
Measurement: gene expression by L1000 assay

Increased expression (7):
DNAJB2, P4HA2, CHAC1, ADAM10, SLC37A4, DNMT3A, GDPD5

Decreased expression (4):
TARBP1 CCNH TM9SF3 PDZD2
